Organism: Mus musculus
Source: Enrichr library TF Perturbations Followed by Expression
Set type: genes differentially expressed after knockdown, knockout, mutation or overexpression of the named gene
Resource: http://www.ncbi.nlm.nih.gov/geo/

Up-regulated or higher (135):
Acoxl, Acsm3, Adgrd1, Adgrg3, Amhr2, Angptl1, Ankrd33b, Arsj, Aspg, Atp6v1b1, B3gnt3, Baiap2l1, Bpifa1, Bpifa2, Bpifb1, Btg2, C1qtnf2, C1qtnf3, Calcr, Cass4, Ccar2, Ccl17, Ccn5, Ccnb1ip1, Cd274,
Cdhr1, Cfap184, Chd4, Ciart, Cidea, Ciita, Cldn8, Clybl, Cnmd, Col10a1, Col1a1, Comp, Corin, Cpt1b, Csf2rb, Cst8, Cybrd1, Cyp1a1, Cytl1, Dbp, Dcaf17, Dhcr24, Efhd1, Eln, Elovl3,
Fzd6, Gan, Gbp6, Gbp7, Gdpgp1, Glycam1, Golm2, Gpr34, Gsn, GVINP1, H2bc18, Hmcn1, Hpx, Htra4, Ier5, Ifi44, Ifit1, Il22ra2, Irgm1, Itga6, Jag1, Kcne3, Lgr6, Ltf, Lzts3,
Metap1d, Mir17hg, Mlana, Mrc2, Muc5b, Mybpc3, Myrip, Nckap5, Ndrg4, Neurl3, Nlrc5, Nos3, Notum, Nppa, Npy, Nr1d1, Nrcam, Nwd1, Otop1, P2rx5, Padi4, Paqr6, Pglyrp1, Plcxd3, Plin5,
Pln, Cap1, Psmc3ip, Ptgir, Rasal3, Rbm38, Rbm45, Reg3g, RNU7-1, Rsph1, Rsph14, Rtp3, Scgb3a1, Slc15a2, Slc22a3, Slc2a10, Slc47a1, St6galnac1, St6galnac2, Stat2, Tbx21, Tekt2, Tex11, Tfg, Tlr1,
Tnc, Treml4, Trub2, Tspan18, Tubb1, Tubb4a, Ucp1, Wif1, Xaf1, Xxylt1

Down-regulated or lower (292):
Loricrin, Abcb6, Abhd1, Acox2, Acsm1, Acta1, Actn3, Ada, ADH1A, Adi1, Adipoq, Ahsp, Alas2, Aldh3a1, Alox12b, Alox15, Angptl7, Ank1, Ankrd26, Anxa9, Aox1, Apobec2, Arg1, Arhgap20, Asb5,
Asprv1, Atp2a1, Bbof1, Bcan, Birc5, C5ar1, Capns2, Casq1, Ccdc122, Ccl8, Cd300lg, Cd5l, Cd8b1, Cd99, Cdc6, Cdk1, Cdsn, Chchd4, Cidec, Ckap2, Cma1, Cmya5, Cnfn, Cpne2, Crabp2,
Crct1, Creg1, Crisp1, Csrnp1, Cst6, Ctse, Ctsg, Ctxn3, Cwc22, Cxcl13, Cxcl17, Cxcr6, Cyp1b1, Cyp2e1, Cysrt1, Ddit4l, Ddr2, Ddt, DEFB104A, Derl3, Dmkn, Dner, Duoxa1, Dynap, Ect2,
Ednrb, Egr2, Elovl4, Endou, Ephx3, Fam25a, Fbp1, Fcgr4, Fetub, Fgfbp1, Flg, Fibin, Folr2, Fst, Gclc, Gjb2, Gjb6, Glrx, Golt1b, Gpc5, Gpld1, Gpr171, Gpr87, Gpx2, Grhl3,
Gsdma, Gsdmc, Gss, Gsta1, Gsta3, Gsta4, Gstm1, Gstm2, Gstt1, Gstt2, Gzmk, H19, H4c3, H4c8, Hal, Hexd, Hrnr, Hs3st3a1, Hsd17b2, Ifi211, Ighg1, Ighg3, Ighm, Igkc, Il17b,
Il1a, Il36a, Il36b, Il36g, Il36rn, Ildr2, Itgb6, Kcnk2, Klrc1, Klrg1, Kprp, Krt13, Krt14, Krt15, Krt32, Krt4, Krt5, Krt78, Krt79, Krtdap, Lce1b, Lce1c, Lce1d, Lce3a, Lce3b,
Lce3c, Lep, Lgals7, Lipk, Lipm, Lrtm2, Ltc4s, Ly6d, Ly75, Ly96, Lypd2, Lypd3, Lypd5, Marco, Mki67, Mpo, Mreg, Mt4, Mthfd1l, Muc15, Mybpc1, Mybpc2, Mybph, Myh1, Myh8,
Myl1, Myl3, Mylk4, Mylpf, Myom3, Myot, Myoz1, Naalad2, Neb, Nfe2l2, Nlrp10, Npl, Nqo1, Olfml2a, Olr1, Orm1, Osgin1, Otop3, Pcdhb12, Pdgfc, Perp, Pinlyp, Pir, Pkp1, Pla2g4b,
Rbp7, Prg4, Psapl1, Ptgr1, Ptprg, Rab15, Rab32, Rab3d, Rasd1, Rassf6, Rbm46, Dsc1, Rflna, Ring1, Rpl3l, Rpl7l1, RPS4XP3, Rptn, Rsph9, Ryr1, S100a14, SAA3P, Sbsn, Sdr16c5, SDR16C6P,
Serpinb11, Serpinb12, Serpinb2, Serpinb5, Serpinb7, Sfn, Sim2, Slc25a12, Slc38a4, Slc40a1, Slc5a1, Slc5a12, Slc6a2, Slpi, Smtnl1, Spink5, Sprr1a, Sprr1b, Sprr3, Spta1, Sptssb, Srpx2, Steap4, Sult2b1, Susd2,
Tbxas1, Me1, Tfec, Tff2, Tgm1, Tgm3, Thbs2, Them5, Timd4, Tk1, Tlcd3a, Tmem14c, Tmem154, Tmem205, Tmem252, Tmem255a, Tmem40, Tmem45b, Tmem54, Tmem71, Tmprss11a, Tmprss13, Tnfaip2, Tnnc2, Tnni2,
Tnnt3, Tpm2, Trib3, Trim29, Tshb, Ttpa, Txnrd1, Ube2c, Ugt1a10, Vat1l, Vsig4, Wasf1, Wfdc12, Wfdc5, Wnk4, Zswim7, Zwilch

Set: NFE2L2 KO MOUSE GSE18344 CREEDSID GENE 959
Study: GSE18344
